Gene set: GABRB3 knockdown 96h HCC515
Species: Homo sapiens
Database: Enrichr library L1000 Kinase and GPCR Perturbations
Set type: genes differentially expressed after knockdown, knockout, mutation or overexpression of the named gene
Resource: https://clue.io/

Up-regulated or higher (300):
IKZF1, EPAS1, SPATA2, DAG1, NR2C2, TEX11, NPHS2, ZNF282, STK10, APBA1, NOTCH3, MUC3B, NRP2, ANKMY1, ZNF446, NKX2-5, CAPN10, SFSWAP, GNAL, RALGDS, KANSL3, RELA, LOC100287590, ZNF710, COX10,
MAP3K13, MAPRE3, MRGBP, FH, COPA, SLC25A40, COX7A1, ATG5, ANKFY1, ATF7, FOXB1, MC3R, MTA1, CPEB1, KIF1C, BMP8A, SLC25A10, CDC34, AZU1, MAP3K14, SNRPB2, SLC8B1, SENP3, POLR2E, TTLL4,
DEF6, RBBP9, PDK2, PAN2, EIF2AK1, PLEKHJ1, CST8, INE1, PDAP1, CDK6, LIG4, PGAP4, NXPH4, PTPN7, NEURL1, NRIP2, ARNT, TNK2, ZFP36L2, GPR12, SBNO2, PRSS22, DGKQ, DKFZP434A062, ZNF221,
PRM1, VIPAS39, ZMAT5, ALX4, LZTS1, CCDC186, OSBPL7, TRIM29, HOXD9, HCG26, C10orf95, RPS24, PLPBP, ZDHHC3, EIF3A, PPP6C, TPCN1, NCOA2, HS6ST1, OR1F2P, KREMEN2, PUDP, TUBA3C, CEP164, HNF4A,
HDAC6, GPR161, ILF3, DPF1, SPACA9, GABRG2, PVT1, ADAM20, CA11, SPI1, APBB3, CREBZF, EIF4G2, BCAR3, IKZF4, CASP1, ARF1, EMILIN2, RXFP3, PTPN21, TP53, UMPS, IREB2, RFPL2, PLCH1,
OXCT1, GRIN2C, FCGR1A, RFC2, ARHGAP33, VSTM4, LMTK2, LUZP2, DNM2, AGAP1, SIX5, RNF170, MRM2, ALKBH4, MRNIP, TNFRSF1B, GAL3ST4, SPTLC2, ZNF280B, RIN3, SAP30, PPARA, FOSB, AP5Z1, MBTPS1,
TOR3A, LOC100130741, C2CD2L, TBC1D22A, TLE5, TBX1, EGLN3, PECAM1, DNAAF1, MTMR12, PLEKHG6, AMELY, BORA, RRP12, AP1M2, TBX5, TECR, PANK2, GREB1L, PDPR, CTLA4, NPM1, RUSC2, POTEKP, DOCK6,
CSNK1G2, TBC1D29P, PRKACA, MYEF2, MT4, MRPS14, CARD8, MAPK11, CGGBP1, TACC1, GGA3, IER5, SYF2, MSH3, WWC1, FUT2, EDN2, RPLP0, P2RX3, AGPAT3, SHH, DIPK2B, ITFG2, TTC39A, SLC12A4,
THEMIS2, AP1B1, TRIM15, NSF, BCL2, SFI1, KISS1, CEACAM5, HLA-DMA, GNAI2, CLTCL1, EML2, PPARG, R3HDM4, BTK, AAMDC, LOC220077, BTF3, LOC100507284, DNAJA2, TCP10L, RALB, PNRC1, PROSER1, TAC3,
SAMD9, DDA1, H2AC18, CHRND, HIC2, TUBBP5, ZFTRAF1, ZNF665, GTF3C4, DYRK3, EPHB3, JAK2, ZNRF4, CWC25, DHX29, SLC39A9, LOC100131510, UBP1, CCNB1IP1, AAK1, PDCD11, SPTBN5, PDGFRB, DENND2A, AVPR1B,
FN3K, RNF185, PLCH2, LRRC1, ZNF770, UGP2, POLRMT, USP9X, DVL3, ZC3H14, PFKFB2, UFD1, HTR1D, ANKEF1, PRSS23, PLXDC1, STAT5A, EFL1, AFF4, LEFTY2, PHKA2, CCNP, SLC49A3, PARP16, GPR68,
EIF2B4, TMEM185B, RLBP1, ZBTB18, DRD2, SLC1A4, PRDM12, ADCK2, CEBPD, MORF4L1, PDCD1, CEBPG, PML, SLC3A2, CDH13, PSD4, VTN, CRYM, HRH2, ACTG1, FBXW11, LZTS3, CDX1, PEX1, MYL7

Down-regulated or lower (300):
ADAMTSL4, NOP16, SHC1, GPR63, ALOX12, RND3, NTN1, CROCCP3, JPH2, CYP7B1, PGAM2, PYGO1, PDE10A, SIRT4, THRB, PPIEL, GAS8-AS1, TGDS, GCKR, VIM, DKFZP586I1420, JAK3, AATF, PIKFYVE, GNRHR,
LOC100294145, GLRA1, TRAK2, CMA1, ELF2, MAPK1IP1L, HNRNPK, ADRA1A, DNAJB14, CCR8, FHL2, TACR1, GPAA1, KDM4A, GHRH, CSRP1, COA3, SOX30, CRYZ, SLC35D1, MLLT1, STAG2, UTP25, CA5A, UBE2A,
PCDHA6, ROM1, KNTC1, F2, LOC282997, IGF2BP3, NHLH1, RPS27, ATG13, EXOC6B, GSG1, ICAM2, UBXN6, LMAN2, HOXD12, RBMXL2, USO1, FER, GAL, MIF, OPRL1, LOC400084, DENND1B, TFAP2B, PLEKHA6,
TTC31, IGSF9B, INPP5B, AKAP3, TUBB1, PRDX3, EMC7, ACTR3, FNTA, FANCL, BTBD7, GLRX, CENPC, GDNF, GDF15, GPR32, XPA, C14ORF56, CDK13, BCL2L11, AVPR1A, GPR137B, ADAM18, TNP2, OR7E19P,
AGO3, FBXO11, RPL23A, ZBTB39, CYP2C19, CRHR1, MYH4, MBTD1, PPAN, FBXO22, NUP54, ZFC3H1, TMEM53, FAABTP, GTF2H2B, CTBP1, CT62, THUMPD2, NSL1, OCM2, TRIOBP, EPN2, AP3S1, PCBP2, NRF1,
GCM1, RPS6, KIAA0408, ZNF257, PJA2, MATN3, ANKRD26, CYLC1, NIN, UNKL, IL6, PIWIL1, DNAH2, MICU1, HOXD13, XRCC5, LRRN2, C1D, RAB3GAP2, CEBPB, TUBG2, IVD, EXTL1, ADAMTS8, ZNF274,
KDM5B, TBR1, NUP88, DNAJC8, PRX, USP24, PCNX1, CCDC68, ARHGEF6, MIR622, POLR2H, SNTG2, POLR1HASP, NUDT7, BNIP1, PCDH11Y, PDS5A, ZMYM3, PPIA, PGK2, SMARCA4, NPTX2, GAPDH, FAM106A, MXRA8,
SDHB, LOC441601, GCHFR, IST1, DLGAP1, GNGT1, EPOR, CAPN6, CCNT2, GLMN, KCNK7, KCND1, NT5DC3, TAS2R7, CHRNB3, FLJ13224, SPP2, MYNN, TUFM, STAMBP, SPHK1, MAP3K4, CPB2, GJA9, MTRF1L,
TACR3, PRM2, CYLD, SPACA1, NRDE2, USP47, NET1, TIMP1, GRIN2B, PLOD2, PTGER1, LRP1B, N4BP2L1, NLGN1, KRT83, MASP1, TNFRSF1A, AARSD1, CLDN14, SLC15A1, ARID1A, MAGEC3, CNIH1, ODAD2, SYNGR4,
DDX47, CAD, DOP1A, NRIP3, BEGAIN, HOXA5, CD33, MYO10, KDM4D, PJA1, THTPA, TXNRD1, UGCG, PES1, PHC3, USH2A, KRT18, GPATCH4, ANP32CP, LAPTM5, PGAM1, SUSD5, PEX3, SLC3A1, DDAH1,
TBCB, CCAR2, USP27X, ACAT1, PHF20L1, KRT37, RGCC, DICER1, APOF, HSPA4, SIK3, IL5RA, PSMD2, RAB40AL, MYCNOS, RBMY2FP, RUFY3, TSC2, NPBWR2, EXO5, RBM12B, HMGB1, DNTTIP2, GSTCD, HLA-G,
INTS7, FABP2, ZNF41, TRAPPC14, ATXN3, TP53BP1, GLI2, RMDN3, ASF1A, HMGCR, LOC100131532, RAD54B, SKIL, MCTP1, ADGRE3, ABCG5, EVPL, IER3, ASMT, KLF3-AS1, ADGRG6, LOC100129361, SLC5A4, DENND6B, SECISBP2
